Organism: Homo sapiens
Source: Harmonizome dataset CMAP Signatures of Differentially Expressed Genes for Small Molecules
Set type: small molecule perturbation
Association: gene-small molecule associations by differential expression of gene following small molecule perturbation
Measurement: gene expression by microarray

Increased expression (98):
BTBD8, KIR2DL1, IL36RN, ANP32A-IT1, CLCA1, RUNDC3B, LAPTM5, HPX, SLC35D1, CLTCL1, COL5A1, GLB1L, BMP10, OAS1, ADAP1, CDK13, C22orf46P, FBXO11, CLEC3B, ATM, FUT2, RBM48, ROM1, LRRC37A3, HUWE1,
RPH3A, PLIN2, MAN1C1, YIPF2, SFI1, HHAT, TRPM3, CFLAR, SYDE1, NPRL2, KIAA0319L, AKAP5, ARVCF, LOC100294391, ETNK2, SOX15, DCTN1, SMAD1, MMP14, LCK, KISS1, KCNIP1, SYCE1L, CREB3L1, AMH,
GRM7, OR1G1, GNL3LP1, CHI3L2, PTPRN2, ARFGEF2, BAAT, SERHL2, OR10H1, ODAD2, SLCO1C1, MAST2, GRIK5, YIPF4, TOR4A, PTPRH, ADCY1, ID2B, HOXD1, MNMIP1, PTP4A3, PPFIA4, REC8, ICA1, GNL3L,
CLSTN3, GINS4, FLJ42627, XAF1, SLCO1A2, DNAJC22, ARHGEF17, PTPRU, LOC157562, MCF2L, SIM2, EDAR, PQBP1, MMP25, ALPK3, HSPG2, KLF6, AP5Z1, FUBP1, DGCR5, PLA2G6, HSPA6, PRORP

Decreased expression (95):
MAGEF1, COBL, RASA2, RPRM, SLC25A21, H3C2, GDAP2, ISYNA1, TEX15, RNF19A, NPFFR1, TNFSF12, BEX1, TIGD6, BIRC3, FOXN2, IFI6, CDK5RAP2, HOXC10, GPRIN2, OR1D2, KLRG1, FBXL15, TMEM209, PRF1,
PICK1, SPTBN2, NFIX, MFSD6, FBXO2, FGD1, PARP6, EIF5A2, H1-3, H3C3, OSMR, LTC4S, IFIT2, ZNF428, MYOZ3, RPL23AP32, CNGB3, CDK6, NIPSNAP3B, IL33, CES3, HSD17B8, TM6SF1, MCC, BBC3,
CDHR2, KRT31, SLC12A8, SMR3A, GAL3ST4, LYL1, CISH, EXD3, LIN7B, PID1, NPM3, ABCB8, PCDHA9, SYNC, PDE12, H4C4, ATG10, GTF2I, C14orf93, HOXA2, SLC44A1, ARID3A, H1-6, CYB5R2, FKBP5,
BIK, LY86, SLC9A5, STON1, FUZ, LRRC37A4P, ELMO3, BRIP1, H2BC14, H2AC14, EDIL3, H4C5, FKBP10, CD82, CD70, CLCN6, MFAP2, DDX6, CLDN1, FCGR2A

Gene list: dacarbazine-4480
